Gene set: LJP006 HME1 24H-HG-6-64-01-0.12
Species: Homo sapiens
Database: Enrichr library LINCS L1000 Chem Pert
Set type: genes differentially expressed after treatment with a drug or compound
Resource: https://clue.io/

Up-regulated or higher (108):
- ACKR3 (atypical chemokine receptor 3)
- AMIGO2 (adhesion molecule with Ig like domain 2)
- ANXA1 (annexin A1)
- ARHGEF2 (Rho/Rac guanine nucleotide exchange factor 2)
- ASNS (asparagine synthetase (glutamine-hydrolyzing))
- ATF3 (activating transcription factor 3)
- ATF4 (activating transcription factor 4)
- ATP2B1 (ATPase plasma membrane Ca2+ transporting 1)
- BNIP3L (BCL2 interacting protein 3 like)
- C1S (complement C1s)
- CARS1 (cysteinyl-tRNA synthetase 1)
- CBS (cystathionine beta-synthase)
- CCPG1 (cell cycle progression 1)
- CD14 (CD14 molecule)
- CD55 (CD55 molecule (Cromer blood group))
- CD99 (CD99 molecule (Xg blood group))
- CFD (complement factor D)
- CHAC1 (ChaC glutathione specific gamma-glutamylcyclotransferase 1)
- CHN2 (chimerin 2)
- CLDN3 (claudin 3)
- CREG1 (cellular repressor of E1A stimulated genes 1)
- CTH (cystathionine gamma-lyase)
- CTSA (cathepsin A)
- CXCL14 (C-X-C motif chemokine ligand 14)
- DCN (decorin)
- DDIT3 (DNA damage inducible transcript 3)
- DPP4 (dipeptidyl peptidase 4)
- DPT (dermatopontin)
- DSE (dermatan sulfate epimerase)
- EGFR (epidermal growth factor receptor)
- EIF1 (eukaryotic translation initiation factor 1)
- EIF4EBP1 (eukaryotic translation initiation factor 4E binding protein 1)
- EPRS1 (glutamyl-prolyl-tRNA synthetase 1)
- FAS (Fas cell surface death receptor)
- FBLN1 (fibulin 1)
- FYN (FYN proto-oncogene, Src family tyrosine kinase)
- GADD45A (growth arrest and DNA damage inducible alpha)
- GARS1 (glycyl-tRNA synthetase 1)
- GDF15 (growth differentiation factor 15)
- GLRX (glutaredoxin)
- GPNMB (glycoprotein nmb)
- GRB10 (growth factor receptor bound protein 10)
- GREM1 (gremlin 1, DAN family BMP antagonist)
- GRN (granulin precursor)
- IDS (iduronate 2-sulfatase)
- IFI6 (interferon alpha inducible protein 6)
- IGF2R (insulin like growth factor 2 receptor)
- IGHM (immunoglobulin heavy constant mu)
- IGKC (immunoglobulin kappa constant)
- IGKV4-1 (immunoglobulin kappa variable 4-1)
- ITGAV (integrin subunit alpha V)
- JCHAIN (joining chain of multimeric IgA and IgM)
- KRT81 (keratin 81)
- LAMB2 (laminin subunit beta 2)
- LEFTY1 (left-right determination factor 1)
- LGR5 (leucine rich repeat containing G protein-coupled receptor 5)
- MAP1LC3B (microtubule associated protein 1 light chain 3 beta)
- MKNK2 (MAPK interacting serine/threonine kinase 2)
- MME (membrane metalloendopeptidase)
- MMP12 (matrix metallopeptidase 12)
- MOCOS (molybdenum cofactor sulfurase)
- MTHFD2 (methylenetetrahydrofolate dehydrogenase (NADP+ dependent) 2, methenyltetrahydrofolate cyclohydrolase)
- MXI1 (MAX interactor 1, dimerization protein)
- MXRA5 (matrix remodeling associated 5)
- NARS1 (asparaginyl-tRNA synthetase 1)
- NCK2 (NCK adaptor protein 2)
- NDRG1 (N-myc downstream regulated 1)
- NIBAN1 (niban apoptosis regulator 1)
- NUPR1 (nuclear protein 1, transcriptional regulator)
- OPTN (optineurin)
- PCK2 (phosphoenolpyruvate carboxykinase 2, mitochondrial)
- PDGFD (platelet derived growth factor D)
- PDGFRA (platelet derived growth factor receptor alpha)
- PHGDH (phosphoglycerate dehydrogenase)
- PLAGL1 (PLAG1 like zinc finger 1)
- PRNP (prion protein (Kanno blood group))
- PSAP (prosaposin)
- PSAT1 (phosphoserine aminotransferase 1)
- PTPRD (protein tyrosine phosphatase receptor type D)
- PYCR1 (pyrroline-5-carboxylate reductase 1)
- RHOBTB3 (Rho related BTB domain containing 3)
- RIOK3 (RIO kinase 3)
- RNF187 (ring finger protein 187)
- RRAGD (Ras related GTP binding D)
- SARS1 (seryl-tRNA synthetase 1)
- SDCBP (syndecan binding protein)
- SHMT2 (serine hydroxymethyltransferase 2)
- SLC1A4 (solute carrier family 1 member 4)
- SLC39A14 (solute carrier family 39 member 14)
- SLC7A11 (solute carrier family 7 member 11)
- SNHG32 (small nucleolar RNA host gene 32)
- SPP1 (secreted phosphoprotein 1)
- SQSTM1 (sequestosome 1)
- STC2 (stanniocalcin 2)
- TCEA1 (transcription elongation factor A1)
- TES (testin LIM domain protein)
- TPBG (trophoblast glycoprotein)
- TPP1 (tripeptidyl peptidase 1)
- TRIB3 (tribbles pseudokinase 3)
- TSC22D3 (TSC22 domain family member 3)
- UPP1 (uridine phosphorylase 1)
- VAT1 (vesicle amine transport 1)
- VEGFA (vascular endothelial growth factor A)
- VLDLR (very low density lipoprotein receptor)
- WARS1 (tryptophanyl-tRNA synthetase 1)
- WDR45 (WD repeat domain 45)
- XPOT (exportin for tRNA)
- YARS1 (tyrosyl-tRNA synthetase 1)

Down-regulated or lower (124):
CCNB1, CYP4B1, H2AX, SCML1, HJURP, LTF, KLK11, SHCBP1, CCNF, KIF18B, YKT6, TPX2, MAP4K4, RRM2, CDCA3, MSMB, DLK1, KRT19, PLK1, NSDHL, FEN1, PBK, COL1A2, DHCR24, EMP2,
H2BC12L, CRABP2, BUB1B, CEP55, DEPDC1, MAD2L1, LMNB1, CKS2, ACAT2, RPS11, TRIP13, NCAPG, DBF4, KIF20A, TUBB4B, TOP2A, DHCR7, CCNB2, FOXM1, CIT, RUVBL2, CCNA2, VAMP1, GNAS, INSIG1,
NEK2, AURKA, CENPA, CXCL1, KRT6B, BIRC5, AURKB, KLK10, CDC20, H4C3, PEA15, HMGB3, ASPM, FASN, NEIL3, CENPE, HMMR, TTC39A, NFIB, SMC2, PRC1, CDK1, KIF23, UBE2S, CYP51A1,
TRMT5, HP, FDFT1, NEFH, BUB1, DLGAP5, MSMO1, SUV39H1, STMN1, EBP, IDI1, MKI67, HMGCS1, NCAPG2, TUBB, KPNA2, MRPS16, TTK, PTTG1, GTSE1, ARHGDIB, NDC80, CKS1B, PCLAF, REEP1,
SQLE, RACGAP1, LDLR, TMEM97, SMARCA1, GAL, NUSAP1, HSPB1, MRPS12, SCD, TMPO, MALL, KIF11, CDKN3, PI3, TM4SF1, KIF4A, CLU, GINS1, IGFBP4, ZWINT, CA12, CENPF, UBE2C
